# VPRBP KD human GSE50414 sample 117

Organism: Homo sapiens
Source: Enrichr library Gene Perturbations from GEO
Set type: genes differentially expressed after knockdown, knockout, mutation or overexpression of the named gene
Resource: http://www.ncbi.nlm.nih.gov/geo/

Up-regulated or higher (249):
ACOX2, ACP1, ACTG1, ACTN1, AIMP2, ALKBH5, ANXA2, ANXA2P2, ANXA5, AP2S1, APEX1, ARL2BP, ARPC1A, ATP5F1B, ATP5F1EP2, ATP5MG, ATP6V0E2, ATP6V1E1, AVPI1, BANF1, BMI1, BRI3, BTBD2, BUD23, C19orf33,
CAP1, CCDC86, CCN1, CCT3, CD24, CEBPB, CETN2, CFAP251, CFL1, CHMP1B, CIAO2B, CKS1B, CLDN1, COMMD3, COPS5, COX5B, COX7C, COX8A, CSTB, CTNNA1, CTSL, CYP1B1, DAD1, DCBLD2, DDX10,
DIMT1, DNAJA1, DNAJC8, DNLZ, DPP9, DPYSL2, DUSP12, DUSP14, DUSP23, DUSP5, DYNLL1, EEF1A1, EHD1, EIF6, EMP3, ENO1, ERH, ERRFI1, EZR, F13A1, F2R, FAF2, FAM216A, FAU, FERMT2,
FJX1, FOXA1, FTL, GNPDA1, GNS, GPX1, GSPT1, GTPBP6, GUCD1, H2AC18, H2AC19, H2AC20, H2BC12, HINT1, HPCAL1, HSP90AB1, ICMT, IER3, IFT38, IGFBP4, IL11, IL6, IRAK1, ITGB2, KYNU,
LAIR1, MAPKAPK3, MAT2A, MDH1, MED10, MGST1, MICB, MPDU1, MPV17, MRGBP, MRPS24, MRPS6, MSN, MT1A, MT2A, MTA3, MYH9, MYL6, MYL6B, NABP1, NAXE, NDUFA8, NDUFB2, NOL7, NOP10,
NPC1, NQO1, NUDC, OAZ1, ODC1, PCID2, PDHB, PFN1, PLPP3, POLE4, POLR3C, PPIAL4A, PPP1CC, PPP1R11, PPP1R14B, PPP1R15A, PPP2CA, PRICKLE4, PRMT5, PRPF3, PRPF8, PSAP, PSMA6, PSMB10, PTGES,
PTTG1IP, RAB10, RAB5IF, RACK1, RBM22, RBX1, RHOC, RNA18S5, RNA28S5, RNF115, RNU1-3, RNU6-1, RNU6-15P, RNVU1-18, ROMO1, RPAIN, RPF2, RPL18A, RPL27A, RPL30, RPL34, RPL36AL, RPL38, RPL41, RPL6,
RPLP2, RPS10, RPS12, RPS16, RPS17, RPS19, RPS2, RPS25, RPS27, RPS27A, RPS29, RPS5, RPSA, RRP36, S100A11, S100A16, S100A6, SCNM1, SDHAF2, SERTAD2, SIK1, SLC20A1, SLIRP, SMOX, SNHG1,
SNHG15, SNHG32, SNHG6, SNHG7, SNORD3A, SNORD3D, SNRPC, SNX3, SOD1, SOD2, SQSTM1, SRSF9, SRXN1, SUMO2, SUSD2, TAX1BP3, TFRC, TGM2, TIMP1, TMEM156, TMEM158, TMEM79, TMSB10, TNFRSF21, TOB1,
TOMM34, TRAM1, TRIM44, TRMT112, TRNP1, TXN, TXNIP, TYMS, UBA52, UBB, UBC, UBE2M, UCHL1, UPP1, UQCC2, UTP4, YBX1, YIF1A, YWHAH, YWHAQ, ZDHHC7, ZFAND2A, ZNF511, ZNF674

Down-regulated or lower (351):
CXCL2, MACROH2A2, SLC25A6, PRDX6, LCN2, P4HB, ASNSD1, TMEM245, HSPA5, ANXA1, DESI1, LAPTM4B, HSBP1, SARAF, TGFBI, RBM14, STC1, CA2, SNX27, ATP5F1A, RPS9, CHLSN, SLC7A5, MFGE8, COX17,
PGAM4, EIF3L, DAZAP2, HLA-DMA, PCBP1, CCDC167, OST4, HNRNPAB, RCN2, H1-0, SEL1L3, XPNPEP3, PTTG3P, LTA4H, RPL23, HLA-B, SURF4, LONP1, YARS1, NDUFA12, HSPA9, LSM5, YBX3, LDHA, PHB2,
ILF2, RPL19P12, SMIM14, CCL20, TRABD, DDT, GRHPR, LSM2, DPM1, PAFAH1B3, RPS23, HINT2, LDHB, CEMIP2, WDR1, GALC, PFKP, PRPSAP1, RPL4, ATP5F1D, RPS8, LOC729603, MTPN, SEM1, RHOA,
RSL24D1, DUSP19, EPRS1, GLO1, RPL8, MYL12A, GINS2, RPL13AP20, TSEN34, SEC61G, GPX8, HSP90B1, PRCP, RPS3, F12, CRELD2, ACTR2, CTSV, RNASEK, NDRG1, WDR18, EVL, TMBIM6, PHGDH, VMP1,
CST3, MLEC, SNHG5, PTBP3, CNIH4, PSMB4, BNIP3, PARP1, RPS4Y1, CHCHD2, MTX2, CCNB2, VPS29, PLOD1, CDK2AP1, H4C3, CAMLG, RPL10A, MANF, MAN1B1, BCAT1, PLAU, RPL22, H2AZ1, DSG2,
ALDH1A3, PTBP1, UBE2T, THOC7, CISD1, TXNRD1, TXNDC17, HDAC1, PSMB7, PSAT1, RAMP2-AS1, ADGRG6, RPL13AP6, CDK4, VAMP8, BHLHE40, GUSB, IDH1, DNAJA3, HMGN4, TMEM14B, CT83, PTTG1, DERA, SLC37A4,
ANP32B, MYL12B, CXCL8, VDAC1, LAMTOR2, ADCY3, BASP1, NME4, EPDR1, LGALS1, EEF1A2, CD151, RPA3, QARS, TMEM256, VKORC1, GSTP1, NARS1, SAT1, OSTCP2, RPL26, SCD, ERAP2, ASNS, FASN,
RNASET2, COLGALT1, TMEM147, RPL35A, PSMD7, TOMM20, DECR1, CHCHD10, RPL31, CYC1, SACK1A, GPX4, PGK1, PET100, AARS1, CDKN3, FLNB, XTBD1, MALSU1, SSBP1, EIF4A3, POLR2G, RPS3A, TBCA, CS,
PSMD2, POLE2, PRNP, CTDSP2, COX7A2, HPRT1, IGFBP3, TPI1, PRDX4, KLHDC3, FEN1, CKLF, CAVIN1, SMS, NDUFA3, SMIM19, NUCB1, TMED3, CRIP1, RTRAF, RPS13, NPC2, SLC25A3, DPYSL3, XBP1,
TK1, RPL36, FNBP1, CMBL, LAMC1, TOP2A, EPN1, TMBIM4, EDF1, CD81, PSMG2, PSMB5, KDELR1, PNN, ECH1, SELENOM, KDELR2, OSTC, RAB31, GLA, SFT2D1, MKRN1, CCND1, TRIB3, SRP9,
SDF2L1, DDIT4, PTGES3, RPL3, RPS26P11, TCAF1, SLC16A3, TUBB, HCFC1, NDUFS8, CMTM8, NDUFAB1, KLHDC2, DDX21, PMPCB, NDUFV2, EEF2, ZNF486, NRIP1, TPT1, ALDH9A1, SEC61B, EEF1G, SLC8B1, MELK,
CIB1, DAP3, PYGL, LYRM1, EIF3E, TMED10P1, GCHFR, RPS28, RPL13A, MTHFD2, TMEM14C, LY6E, SHMT2, CEBPD, SPATA20, DDOST, ARPC5, CD2BP2, CEP55, EFHD2, HSPA1B, WDR54, CDCA5, EIF3F, CBS,
C17orf58, REX1BD, APEH, RPL7A, CALM3, TRIP13, PRKAA1, SNORD13, SF3B6, UQCRHL, GARS1, ADD1, GMFB, ATP1A1, NOP53, KPNB1, NCOA7, HACD3, RPL15, RRAGA, H1-2, STRA13, PGAM1, FBL, CAV1,
ATP2A2, CDH3, DNPH1, COXFA4, ATRAID, ITPK1-AS1, RPS18, PON2, SUZ12, TOMM7, VBP1, AURKA, GSTM2, IL18, ACO1, OGA, STMN3, TYMSOS, SF3B4, FKBP5, SEC11A, HES4, TYK2, COCH, RHPN2,
DHRS3

Study: GSE50414
